Gene set: CPC006 A375 6H-BRD-K66792149-11.1
Species: Homo sapiens
Database: Enrichr library LINCS L1000 Chem Pert
Set type: genes differentially expressed after treatment with a drug or compound
Resource: https://clue.io/

Up-regulated or higher (34):
- CRBN (cereblon)
- CMAS (cytidine monophosphate N-acetylneuraminic acid synthetase)
- CCHCR1 (coiled-coil alpha-helical rod protein 1)
- KIF5C (kinesin family member 5C)
- ENDOU (endonuclease, poly(U) specific)
- NR3C1 (nuclear receptor subfamily 3 group C member 1)
- CAPG (capping actin protein, gelsolin like)
- PTK2B (protein tyrosine kinase 2 beta)
- SYNGR3 (synaptogyrin 3)
- SMNDC1 (survival motor neuron domain containing 1)
- ARIH1 (ariadne RBR E3 ubiquitin protein ligase 1)
- ASB4 (ankyrin repeat and SOCS box containing 4)
- TCERG1 (transcription elongation regulator 1)
- INF2 (inverted formin 2)
- AQP1 (aquaporin 1 (Colton blood group))
- NOSIP (nitric oxide synthase interacting protein)
- HSD17B11 (hydroxysteroid 17-beta dehydrogenase 11)
- SMC1A (structural maintenance of chromosomes 1A)
- MTERF3 (mitochondrial transcription termination factor 3)
- GYS1 (glycogen synthase 1)
- CDKN2D (cyclin dependent kinase inhibitor 2D)
- ASRGL1 (asparaginase and isoaspartyl peptidase 1)
- ABAT (4-aminobutyrate aminotransferase)
- UBQLN2 (ubiquilin 2)
- BMP3 (bone morphogenetic protein 3)
- CLDN15 (claudin 15)
- CALY (calcyon neuron specific vesicular protein)
- SHB (SH2 domain containing adaptor protein B)
- UBE2C (ubiquitin conjugating enzyme E2 C)
- NRF1 (nuclear respiratory factor 1)
- FAM149B1 (family with sequence similarity 149 member B1)
- BMP10 (bone morphogenetic protein 10)
- AKT1 (AKT serine/threonine kinase 1)
- CCL25 (C-C motif chemokine ligand 25)

Down-regulated or lower (22):
ABHD2, ALDH6A1, ALDH9A1, ALDOA, ATF7IP, ATRN, BAHD1, CAMSAP1, CASP3, CLEC1B, CNIH1, EGFR, ELOC, ETV5, GORASP2, H2BC8, HROB, HSPH1, MELK, NTRK2, RPN1, TRIB3
